Organism: Homo sapiens
Source: KEA3, L1000FWD kinase drug targets library
Content: genes that change under drugs that target the kinase (L1000)

Genes (452):
AAK1, ABAT, ABCG2, ABLIM1, ACP5, ACTN1, ADAM12, AFF1, AGGF1, AK4, AKR1C1, AKR1C2, AKR1C3, ALDH3A2, ALDH5A1, ALOX5AP, AMACR, ANKRD10, APOC1, APOD, ARAP3, AREG, ARHGAP29, ARHGEF3, ARHGEF40,
ARHGEF6, ARMCX1, ATF3, ATM, ATP1B1, AUTS2, AZU1, B3GALNT1, BANK1, BCHE, BEX1, BID, C1QA, C1QTNF3, C3AR1, CACNA2D2, CALB1, CALD1, CAND2, CAP2, CAPG, CAV2, CBR1, CCDC47, CCL20,
CCND2, CCNG2, CCR2, CD24, CDC42EP3, CDC5L, CDH17, CDH2, CDH5, CDK2AP1, CELF2, CFD, CHAC1, CHD7, CHPT1, CIAO3, CITED2, CKB, CLC, CLDN18, CLDN3, CLDN7, CLEC2B, CLIC4, COG7,
COL1A1, COL5A2, COL6A1, COX17, COX6B1, COX7A1, COX7A2, COX7C, CPA3, CPD, CPM, CREB3L2, CRIP2, CRK, CSGALNACT1, CST1, CST6, CSTA, CTSG, CTSS, CXCL10, CYP2C9, CYP2E1, CYP3A4, CYTL1,
DCUN1D4, DDC, DEPTOR, DERL2, DHRS7, DKK2, DLC1, DLX2, DMD, DPYSL3, DUOX1, DUOX2, DUSP1, ECHDC3, EDNRA, EFHD1, EFS, EID1, EIF3K, EIF5A, ELANE, EMP2, ENO1, ENO2, ENTPD1,
EPAS1, EPN2, EPOR, EPYC, ERBB2, EREG, EZR, FABP1, FABP4, FADS1, FBN2, FCGBP, FCGRT, FHL1, FIS1, FN1, FNBP1, FOLR1, FOXG1, FTO, FXYD1, FXYD5, GABRA2, GALC, GAS2L1,
GCLM, GDF15, GEM, GFOD3P, GHR, GIMAP6, GLS, GMFG, GNG11, GNL3L, GPC3, GPX1, GPX3, GREM1, GRK5, GRN, GTPBP8, GUSBP3, GZMA, H2BC12, H2BC12L, HAPLN1, HCLS1, HIP1, HMGCS2,
HOPX, HOXB2, HS2ST1, HSP90B1, HSPB8, ID1, IFIT1, IFNG, IGF1, IGFBP5, IGHD, IGKV4-1, IGL, IKZF1, IL1R1, ITGB2, ITM2A, KCNJ15, KCTD12, KDELR3, KDR, KIAA0513, KNG1, KPNA6, KRAS,
KRT13, KYNU, LAMA2, LAMP3, LAPTM4B, LCN2, LEF1, LEPROTL1, LGALS3BP, LIMCH1, LITAF, LMO2, LOX, LPAR6, LRP8, LSM14A, LSM5, LST1, LTA4H, LXN, LY6D, LY75, LY96, MACROH2A1, MAGT1,
MAPKAPK3, MAPKAPK5, MAPT, MARCHF6, MARCKS, MBP, MCAM, MCUB, MDFIC, ME1, MEF2C, MEIS3P1, MME, MNDA, MOAP1, MOXD1, MS4A3, MSMB, MT1E, MT1F, MT1H, MT1HL1, MT1M, MT1X, MT2A,
MUC5AC, NANOG, NDN, NDRG2, NDUFA3, NDUFB1, NDUFB2, NDUFC1, NDUFS4, NDUFS7, NEAT1, NEDD9, NEFL, NELL2, NES, NHP2, NKG7, NPTX2, NR1H2, NRGN, NRP1, NTS, ODAM, OPN3, OXTR,
PACSIN2, PBX1, PBX3, PCDH17, PCK1, PDE4B, PDZK1, PDZK1IP1, PEG10, PENK, PF4, PFDN4, PFDN5, PFKL, PHACTR2, PIK3R1, PIP4K2A, PKM, PLAAT1, PLAC8, PLAGL1, PLAT, PLEKHJ1, PLPP1, PLPP2,
PLPP3, PMAIP1, PNO1, POLR2I, POLR2L, PON2, POSTN, PRDX2, PRKACB, PRKCA, PRTN3, PSENEN, PSMD2, PSME4, PTGER3, PTGER4, PTGS2, PTN, PTX3, PXMP2, PYCARD, PYGB, RABGAP1L, RAD23B, RARRES1,
RASIP1, RASSF2, RCAN1, RGS4, RGS5, RNASE1, RNASE2, RNASE6, RNASET2, RNF139, RPL36, RPL37A, RPL38, RPL39L, RPS11, RPS27L, RPS6KA2, RTN4, RUNX3, RYR1, S100A7, S100A8, S100A9, S100P, SAMSN1,
SCRG1, SEC61G, SEL1L3, SELENOW, SERPINB2, SERPINE2, SF3B5, SFTPB, SFTPD, SH3BGRL, SLC16A6, SLC25A13, SLC30A1, SLC39A14, SLC5A3, SLCO1B3, SLCO2A1, SLIRP, SLIT2, SLPI, SMARCB1, SMYD2, SNRPD2, SORBS1, SORL1,
SOX4, SOX9, SPINK1, SPOCK1, SPON1, SPON2, SPR, SPRR1A, SPRR3, SQLE, SRC, SRGN, SRI, SSR4, SSX2IP, ST6GAL1, STAR, STOM, TAC1, TACSTD2, TANK, TBCB, TBPL1, TCTN2, TEK,
TENT5A, TENT5C, TFF1, TFRC, TGFA, TGFBI, TGM2, THBD, THBS1, TJP2, TKTL1, TLR4, TMEM147, TMEM45A, TMEM97, TNFRSF11B, TNFSF10, TPD52L1, TPPP3, TRBC1, TRIB2, TRIM16, TRIM2, TRIP6, TSPAN13,
TSPAN7, TSPYL4, TSPYL5, TTR, TUBB2A, TUBB2B, TXNDC9, TYROBP, ULK2, UQCR11, UQCRFS1, VCAM1, VTN, VWA5A, VWF, WASHC4, WT1, XIST, XPNPEP1, XPOT, ZFHX4, ZNF224, ZNF264, ZNF394, ZNF551,
ZNF586, ZNF652

Set: MAPK11.MAPK12.MAPK14 CPC014 HA1E 6H:BRD-K91900765-001-01-9:10
